Organism: Rattus norvegicus
Source: Enrichr library DrugMatrix
Set type: genes differentially expressed in rat or human cells and tissues after a compound
Resource: https://ntp.niehs.nih.gov/drugmatrix/

Up-regulated or higher (281):
Acadl, Secisbp2l, Clpx, Bri3, Gpc1, Rbms2, Etnk1, Irf1, Samd9, Txn1, Kdelr1, Ddc, Cox8b, Man1c1, Plbd2, Pabir1, Hspa8, Sumo3, Eif4g2, Ifit2, Gdi2, Ip6k1, Cavin1, Dst, Hadhb,
Shisa5, Lamp1, Rac1, Ccni, Mtmr2, Clu, Spats2l, Herpud1, Ptgr1, Lmod2, Tns1, Mybpc3, Ivd, Ankrd10, Bzw2, Tnni3, Carhsp1, Xdh, Churc1, LOC100910973, Got2, Anp32e, Rgs5, Baat, Prph,
Pttg1ip, Fndc3a, Nr0b2, Irf2bpl, Rps8, Mgat3, Mavs, Alpk3, Immt, Ube2b, Lgals3bp, Ankmy2, Rsad2, Sptbn1, Glod5, Stmp1, Sdhb, Nfib, Kcnk3, Ezh1, Pcmtd2, Nnt, Pdlim3, Obscn, Cep85,
Popdc2, Map1a, Vegfa, Pdk1, Ubl3, Sox18, Rpl10, C1h19orf12, Lrp1, Nedd4, Gabarap, Ncln, Fermt2, Scp2, Ldb3, Vdac3, Cs, Ndel1, Dram2, Nek9, Nek7, Tgm2, Mat2b, Kcnt1, Slc6a8,
Adamtsl4, Plcd1, Pyroxd2, Cmtr1, Tcp11l2, Plcg1, Hprt1, Cul3, Rtn1, Hrc, Fxr2, Prodh1, Cd63, Sulf2, Pccb, Arl8b, Ckm, Use1, Med25, Cryab, Ranbp9, Lamb2, Helz2, Tmod1, Ctsd,
Tob2, Gpcpd1, Sp110, LOC120101643, Kmt5a, Sesn1, Ivns1abp, Cdv3l1, Gja1, Ifit1, Npm1, Ergic1, Mdh2, Marchf6, Pdp1, Parp14, Acat1, Serf2, Mrpl15, Bag3, Mrps5, Ppfibp1, Nap1l4, Cox5a, Pecr,
Hmga2, Pdk2, Trim5, Pnrc1, Hand1, Ppp1r3c, Inhbe, Slain2, Morc3, Tpt1, Clic4, Idh3g, Alas2, Myh9, C17h6orf62-ps1, Mylk3, Eif4ebp1, Cyp4b1, Cd36, Sert1, Klf15, Ybx3, RGD1309362, Pln, Selenop,
Jade1, Eif2b4, Rufy1, Mrps35, Klf9, Ndufs7, Ctnnal1, Ddx50, Cpt1b, Slc2a4, Ifit3, Dcn, Scn7a, Oas1k, Txnip, Dlc1, Sult1a1, Vps51, Tdrd7, Ugp2, Acta1, Hmox1, Rnf114, Egln1, Agrn,
Retreg1, Dlg1, Actn2, Cxxc5, Rpl12, Acox1, Btbd1, Perp, Cxcl10, Usp18, Pbld1, Srsf11, Ltap1, Zfp36l1, Glul, Pan3, Rin2, Rbm39, Irf7, Gbp2, Hspb7, Mfn2, Irf9, Slc38a2, Snx33,
Cpeb4, Ndufb11, Golga4, Atad1, LOC690109, Ppp1cb, Fhl1, Psma1, Pnpla2, Ctdsp1, Dlat, Adprhl1, Dab2ip, Sparcl1, Sorbs1, Mtus1, Acacb, Rab11fip5, Ccng1, Trim63, Ypel3, Stat2, Cmpk2, Nol3, Tacr1,
Vwf, Dsp, Tmcc2, Kank1, Dcxr, Prkar1a, Penk, Dock9, Mfn1, Itgb1, Cnppd1, Rps11, Sts, Uqcrc2, Oasl, Ccdc28a, Rcan2, Hnrnpa1, Trim72, Mims1, Alox15, Ddi2, LOC100125365, Htra3, Canx,
Otud4, Aldh6a1, Sorbs2, Maf1, Pde4dip, Nfe2l1

Down-regulated or lower (319):
Abca1, Acaa2, Acadm, Acta2, Actl6a, Acy1, Acyp1, Adam15, Aifm1, Akr1a1, Akt1, Akt2, Alad, Alas1, Alkbh3, Anapc11, Anxa1, Ap1s2, Apln, Apoo, Aqp7, Armc10, Atp1b1, Atp5f1a, Atp5f1d,
Atp5mc1, Atp5mc2, Atp5mf, Atp5po, Banf1, Bola3, Bpnt1, Bsg, C18h18orf32, C1qbp, Ca14, Calm2, Card19, Cav1, Cavin3, Cd74, Cdipt, Cdk19, Cep19, Cfl1, Chchd3, Ciao2a, Ciao2b, Cidea, Cisd1,
Cisd3, Clic2, Cmbl, Coa5, Cope, Coq3, Coq7, Cox14, Cox17, Cox7a2l, Cox7b, Crat, Csde1, Cyb5b, Cycs, Decr1, Dffa, Dhrs11, Dhrs7c, Dnajc15, Dnpep, Doc2g, Dynll1, Dynlt3, Eci3,
Eef1b2, Eef2, Ehd2, Eif2s1, Eif4a1, Emc2, Etfb, Fabp4, Fads3, Fahd2a, Fam111a, Fam120a, Fam162a, Fbxw5, Fh, Fhl2, Flna, Fmc1, Fth1, Fuom, G0s2, Gadd45a, Gask1b, Gbe1, Gnat3,
Grpel1, Gspt1, Guk1, H1f0, Habp4, Hacd1, Hadh, Hcfc1r1, Hikeshi, Hk1, Hmgn3, Hopx, Hspa5, Hspb6, Hspe1, Htra1, Ibsp, Idi1, Igfbp5, Ints14, Iqsec2, Itga7, Itgb1bp2, Itm2c, Itpa,
Kat5, Kgd4, Klhl41, Kmt5c, Lamtor2, Ldhal1, Ldhb, Lgals1, Lhfpl6, Lmcd1, LOC312678, Lrpprc, Lsm5, Ltbp4, Lynx1, Macrod1, Mbtps1, Mcee, Mcrip2, Me3, Med1, Micos10, Mlip, Mmp14, Mmp15,
Mpc1, Mrpl11, Mrpl14, Mrpl17, Mrpl18, Mrpl27, Mrpl28, Mrpl30, Mrpl32, Mrpl41, Mrpl42, Mrpl45, Mrps14, Mrps16, Mrps18b, Mrps23, Mrps25, Mrps33, Mrps9, Mtch2, Mtx2, Mxd4, Myadm, Naxe, Ndufa10l1,
Ndufa3, Ndufaf8, Ndufb10, Ndufb5, Ndufb7, Ndufb8, Ndufv2, Nedd8, Nlgn2, Nme2, Nrep, Nsa2, Odc1, Ola1, Osbpl9, Ostf1, Pacc1, Pacsin2, Park7, Parl, Pcsk6, Pdcd6, Pdlim1, Pgam1, Pgk1,
Pgp, Phb2, Phpt1, Pitpnb, Pkdcc, Pklr, Pla2g5, Plbd1, Plpp3, Plpp7, Pnpt1, Popdc1, Ppa1, Ppif, Ppp1r14c, Ppp1r18, Prc1, Prdx1, Psma4, Psmb3, Psmb7, Psme1, Pth2r, Pts, Qki,
Rab11a, Rab11b, Rab5if, Raly, Ran, Rangrf, Rbbp7, Rbis, Rbpms2, Retsat, Rexo2, RGD1561181, Rhoc, Rhot1, Rmnd5a, Rnf130, Rnf7, Rpl21, Rpl32, Rpl39, Rpl6, Rps10, Rps17, Rps19, Rps3a,
RT1-Da, Rtl8a, S100a4, Sae1, Samm50, Sar1b, Schip1, Selenof, Selenow, Septin2, Serbp1, Sh3bgr, Slc16a1, Slc25a3, Slc25a4, Smad5, Smap2, Snapin, Snrnp27, Snw1, Sod1, Sparc, Spink8, Spop, Srgn,
St3gal6, Stmn1, Sub1, Suclg1, Sugp2, Tagln2, Tbca, Tcea3, Tfrc, Timm10, Timm17a, Timm21, Timm23, Tle5, Tmem134, Tmem14c, Tmem223, Tmem256, Tmem41a, Tmem80, Tnfsf12, Tnni3k, Tomm22, Tpd52l1, Tpm1,
Tpm4, Tppp3, Trappc2l, Tsc22d1, Tsc22d4, Tsen15, Tuba1b, Tubb4b, Tubb5, Ubl4a, Uncx, Uqcc2, Uqcrh, Urod, Vegfb, Vim, Wdr83os, Ybx1, Zfp330

Gene set: Acrolein-20 mg/kg in Water-Rat-Heart-1d
